Set: CRCGN017_MCF10A.TP53.M_24H:I20
Species: Homo sapiens
Database: Harmonizome dataset Carcinogenome Chemical Perturbation Carcinogenicity Signatures
Description: tributyl phosphate 33.32 um perturbation at 24 h in MCF10A.TP53.M (Carcinogenome)
Set type: small molecule perturbation
Association: gene-small molecule perturbation associations by differential expression of gene following small molecule perturbation
Measurement: gene expression by L1000 assay

Increased expression (12):
ADGRE5, SLC37A4, PPARG, WFS1, OXSR1, HLA-DRA, GARRE1, GRB10, RPS6KA1, SUV39H1, CETN3, TRAPPC4

Decreased expression (9):
TARBP1, TM9SF3, DHRS7, CHMP4B, CORO1A, XPNPEP1, BASP1, RPP38, OAT
